CPC006 HCC15 6H-BRD-K35716340-12.0
Homo sapiens, Enrichr library LINCS L1000 Chem Pert

Set type: genes differentially expressed after treatment with a drug or compound
Resource: https://clue.io/

Up-regulated or higher (85):
- INTS9 (integrator complex subunit 9)
- SLC29A1 (solute carrier family 29 member 1 (Augustine blood group))
- MPP3 (MAGUK p55 scaffold protein 3)
- HUNK (hormonally up-regulated Neu-associated kinase)
- PTPRC (protein tyrosine phosphatase receptor type C)
- LILRA5 (leukocyte immunoglobulin like receptor A5)
- MSH6 (mutS homolog 6)
- TRAPPC6A (trafficking protein particle complex subunit 6A)
- MRM2 (mitochondrial rRNA methyltransferase 2)
- KHDRBS3 (KH RNA binding domain containing, signal transduction associated 3)
- KRT31 (keratin 31)
- MACF1 (microtubule actin crosslinking factor 1)
- NR4A1 (nuclear receptor subfamily 4 group A member 1)
- ZXDC (ZXD family zinc finger C)
- TG (thyroglobulin)
- TCTN1 (tectonic family member 1)
- MARS1 (methionyl-tRNA synthetase 1)
- PTMA (prothymosin alpha)
- NRG1 (neuregulin 1)
- KERA (keratocan)
- BIN3-IT1 (BIN3 intronic transcript 1)
- PRPF40A (pre-mRNA processing factor 40A)
- IFT122 (intraflagellar transport 122)
- NR0B1 (nuclear receptor subfamily 0 group B member 1)
- BRD3OS (BRD3 opposite strand)
- PLSCR2 (phospholipid scramblase 2)
- RPA2 (replication protein A2)
- PPP2R3B (protein phosphatase 2 regulatory subunit B''beta)
- PUS7L (pseudouridine synthase 7 like)
- NPRL3 (NPR3 like, GATOR1 complex subunit)
- KAT7 (lysine acetyltransferase 7)
- FOXM1 (forkhead box M1)
- AHCYL2 (adenosylhomocysteinase like 2)
- NUP210 (nucleoporin 210)
- TAPBPL (TAP binding protein like)
- PGAM1 (phosphoglycerate mutase 1)
- MVB12B (multivesicular body subunit 12B)
- PSG3 (pregnancy specific beta-1-glycoprotein 3)
- DECR2 (2,4-dienoyl-CoA reductase 2)
- SERPINA6 (serpin family A member 6)
- APBB2 (amyloid beta precursor protein binding family B member 2)
- ARID4B (AT-rich interaction domain 4B)
- PPOX (protoporphyrinogen oxidase)
- BAZ2A (bromodomain adjacent to zinc finger domain 2A)
- DPF2 (double PHD fingers 2)
- PAH (phenylalanine hydroxylase)
- PRDM2 (PR/SET domain 2)
- P2RY13 (purinergic receptor P2Y13)
- TBC1D13 (TBC1 domain family member 13)
- ATN1 (atrophin 1)
- IFNA2 (interferon alpha 2)
- PLPBP (pyridoxal phosphate binding protein)
- CCDC86 (coiled-coil domain containing 86)
- ATP6V0A1 (ATPase H+ transporting V0 subunit a1)
- HUS1 (HUS1 checkpoint clamp component)
- CEP104 (centrosomal protein 104)
- ZXDB (zinc finger X-linked duplicated B)
- NPAS2 (neuronal PAS domain protein 2)
- OR10J1 (olfactory receptor family 10 subfamily J member 1)
- NR0B2 (nuclear receptor subfamily 0 group B member 2)
- TFPI (tissue factor pathway inhibitor)
- ACD (ACD shelterin complex subunit and telomerase recruitment factor)
- PRY (PTPN13 like Y-linked)
- NFYA (nuclear transcription factor Y subunit alpha)
- MOG (myelin oligodendrocyte glycoprotein)
- SOS2 (SOS Ras/Rho guanine nucleotide exchange factor 2)
- HMBS (hydroxymethylbilane synthase)
- KAZN (kazrin, periplakin interacting protein)
- INO80B (INO80 complex subunit B)
- OGT (O-linked N-acetylglucosamine (GlcNAc) transferase)
- PPP6R1 (protein phosphatase 6 regulatory subunit 1)
- TM4SF1 (transmembrane 4 L six family member 1)
- PYCR3 (pyrroline-5-carboxylate reductase 3)
- ADCYAP1 (adenylate cyclase activating polypeptide 1)
- KNG1 (kininogen 1)
- SYNRG (synergin gamma)
- CD24 (CD24 molecule)
- CYP2E1 (cytochrome P450 family 2 subfamily E member 1)
- ZWINT (ZW10 interacting kinetochore protein)
- IGHM (immunoglobulin heavy constant mu)
- GJB3 (gap junction protein beta 3)
- EPHA3 (EPH receptor A3)
- NR3C1 (nuclear receptor subfamily 3 group C member 1)
- KLHL26 (kelch like family member 26)
- LIMCH1 (LIM and calponin homology domains 1)

Down-regulated or lower (40):
- ABCD1 (ATP binding cassette subfamily D member 1)
- ABHD2 (abhydrolase domain containing 2, acylglycerol lipase)
- ADSS2 (adenylosuccinate synthase 2)
- AP1M2 (adaptor related protein complex 1 subunit mu 2)
- APOC4 (apolipoprotein C4)
- ARPP19 (cAMP regulated phosphoprotein 19)
- ASIC2 (acid sensing ion channel subunit 2)
- ATF4 (activating transcription factor 4)
- ATXN7L1 (ataxin 7 like 1)
- B9D2 (B9 domain containing 2)
- BAHD1 (bromo adjacent homology domain containing 1)
- BTF3 (basic transcription factor 3)
- BUB1 (BUB1 mitotic checkpoint serine/threonine kinase)
- CASP2 (caspase 2)
- CEP83 (centrosomal protein 83)
- CERS4 (ceramide synthase 4)
- CHD8 (chromodomain helicase DNA binding protein 8)
- CIB2 (calcium and integrin binding family member 2)
- CNOT4 (CCR4-NOT transcription complex subunit 4)
- CORIN (corin, serine peptidase)
- CREM (cAMP responsive element modulator)
- DEPDC1 (DEP domain containing 1)
- DNASE1L1 (deoxyribonuclease 1 like 1)
- DPY19L2P2 (DPY19L2 pseudogene 2)
- DYNLL1 (dynein light chain LC8-type 1)
- EYA2 (EYA transcriptional coactivator and phosphatase 2)
- FAM163A (family with sequence similarity 163 member A)
- FDFT1 (farnesyl-diphosphate farnesyltransferase 1)
- GAP43 (growth associated protein 43)
- LCOR (ligand dependent nuclear receptor corepressor)
- LILRB3 (leukocyte immunoglobulin like receptor B3)
- NTRK2 (neurotrophic receptor tyrosine kinase 2)
- PRKAR1B (protein kinase cAMP-dependent type I regulatory subunit beta)
- PTPN21 (protein tyrosine phosphatase non-receptor type 21)
- RETREG2 (reticulophagy regulator family member 2)
- SZRD1 (SUZ RNA binding domain containing 1)
- TIPARP (TCDD inducible poly(ADP-ribose) polymerase)
- TJP1 (tight junction protein 1)
- TMCO1 (transmembrane and coiled-coil domains 1)
- TOR1A (torsin family 1 member A)
